bupropion-1564
Homo sapiens, Harmonizome dataset CMAP Signatures of Differentially Expressed Genes for Small Molecules

Set type: small molecule perturbation
Association: gene-small molecule associations by differential expression of gene following small molecule perturbation
Measurement: gene expression by microarray

Increased expression (98):
- RAB6A (RAB6A, member RAS oncogene family)
- TPT1 (tumor protein, translationally-controlled 1)
- ZC3H7B (zinc finger CCCH-type containing 7B)
- DIDO1 (death inducer-obliterator 1)
- RABGGTB (Rab geranylgeranyltransferase subunit beta)
- SPATA2 (spermatogenesis associated 2)
- LILRA6 (leukocyte immunoglobulin like receptor A6)
- NADK (NAD kinase)
- UBE4B (ubiquitination factor E4B)
- CYP3A43 (cytochrome P450 family 3 subfamily A member 43)
- HECTD3 (HECT domain E3 ubiquitin protein ligase 3)
- ADAMTS13 (ADAM metallopeptidase with thrombospondin type 1 motif 13)
- RANBP3 (RAN binding protein 3)
- RPS11 (ribosomal protein S11)
- HAAO (3-hydroxyanthranilate 3,4-dioxygenase)
- OVGP1 (oviductal glycoprotein 1)
- AHR (aryl hydrocarbon receptor)
- DNAJC4 (DnaJ heat shock protein family (Hsp40) member C4)
- MATN1 (matrilin 1)
- TPI1 (triosephosphate isomerase 1)
- LILRB3 (leukocyte immunoglobulin like receptor B3)
- PRSS53 (serine protease 53)
- GP1BA (glycoprotein Ib platelet subunit alpha)
- RARG (retinoic acid receptor gamma)
- NCOA2 (nuclear receptor coactivator 2)
- GOLGA1 (golgin A1)
- SPTBN1 (spectrin beta, non-erythrocytic 1)
- ILRUN (inflammation and lipid regulator with UBA-like and NBR1-like domains)
- ZNF185 (zinc finger protein 185 with LIM domain)
- PHF8 (PHD finger protein 8)
- KCNJ14 (potassium inwardly rectifying channel subfamily J member 14)
- SMO (smoothened, frizzled class receptor)
- RASL11B (RAS like family 11 member B)
- SMAD3 (SMAD family member 3)
- PSMD11 (proteasome 26S subunit, non-ATPase 11)
- ELK1 (ETS transcription factor ELK1)
- GIT1 (GIT ArfGAP 1)
- KDM5A (lysine demethylase 5A)
- TAGLN3 (transgelin 3)
- ZNF408 (zinc finger protein 408)
- ABHD2 (abhydrolase domain containing 2, acylglycerol lipase)
- DNAJB9 (DnaJ heat shock protein family (Hsp40) member B9)
- CCL20 (C-C motif chemokine ligand 20)
- PRRC2B (proline rich coiled-coil 2B)
- RECQL4 (RecQ like helicase 4)
- DGCR8 (DGCR8 microprocessor complex subunit)
- SZRD1 (SUZ RNA binding domain containing 1)
- HIF1AN (hypoxia inducible factor 1 subunit alpha inhibitor)
- STRA6 (signaling receptor and transporter of retinol STRA6)
- SECISBP2L (SECIS binding protein 2 like)
- LINC00339 (long independently transcribed non-coding RNA 339)
- PIGN (phosphatidylinositol glycan anchor biosynthesis class N)
- SLC11A1 (solute carrier family 11 member 1)
- ITSN1 (intersectin 1)
- ZSWIM8 (zinc finger SWIM-type containing 8)
- AGPAT3 (1-acylglycerol-3-phosphate O-acyltransferase 3)
- NPPA (natriuretic peptide A)
- BATF (basic leucine zipper ATF-like transcription factor)
- OR2H2 (olfactory receptor family 2 subfamily H member 2)
- GPR12 (G protein-coupled receptor 12)
- FCN3 (ficolin 3)
- KLF12 (KLF transcription factor 12)
- E2F1 (E2F transcription factor 1)
- NPFFR1 (neuropeptide FF receptor 1)
- MAP1S (microtubule associated protein 1S)
- PARP16 (poly(ADP-ribose) polymerase family member 16)
- PDCD2 (programmed cell death 2)
- MED1 (mediator complex subunit 1)
- ST3GAL5 (ST3 beta-galactoside alpha-2,3-sialyltransferase 5)
- ADD1 (adducin 1)
- SF1 (splicing factor 1)
- GNB3 (G protein subunit beta 3)
- ARHGEF11 (Rho guanine nucleotide exchange factor 11)
- CHKA (choline kinase alpha)
- SLC38A3 (solute carrier family 38 member 3)
- ATP2A3 (ATPase sarcoplasmic/endoplasmic reticulum Ca2+ transporting 3)
- CA9 (carbonic anhydrase 9)
- CCND2 (cyclin D2)
- PPP1R3D (protein phosphatase 1 regulatory subunit 3D)
- ELAC2 (elaC ribonuclease Z 2)
- IDH3G (isocitrate dehydrogenase (NAD(+)) 3 non-catalytic subunit gamma)
- TSKU (tsukushi, small leucine rich proteoglycan)
- TOMM70 (translocase of outer mitochondrial membrane 70)
- MADCAM1 (mucosal vascular addressin cell adhesion molecule 1)
- SPATA20 (spermatogenesis associated 20)
- GNA11 (G protein subunit alpha 11)
- MAP2K5 (mitogen-activated protein kinase kinase 5)
- MED12 (mediator complex subunit 12)
- CLEC11A (C-type lectin domain containing 11A)
- GATA3 (GATA binding protein 3)
- N4BP1 (NEDD4 binding protein 1)
- VPS26C (VPS26 endosomal protein sorting factor C)
- ECSIT (ECSIT signaling integrator)
- SLC23A2 (solute carrier family 23 member 2)
- SLC6A8 (solute carrier family 6 member 8)
- GOT2 (glutamic-oxaloacetic transaminase 2)
- LOC202181
- AKT1 (AKT serine/threonine kinase 1)

Decreased expression (99):
- MCM10 (minichromosome maintenance 10 replication initiation factor)
- LACTB2 (lactamase beta 2)
- NMD3 (NMD3 ribosome export adaptor)
- SPR (sepiapterin reductase)
- SLC22A4 (solute carrier family 22 member 4)
- PTGER2 (prostaglandin E receptor 2)
- DNAJA2 (DnaJ heat shock protein family (Hsp40) member A2)
- DMTF1 (cyclin D binding myb like transcription factor 1)
- BLMH (bleomycin hydrolase)
- KPNA4 (karyopherin subunit alpha 4)
- PEX2 (peroxisomal biogenesis factor 2)
- RPL23AP32 (ribosomal protein L23a pseudogene 32)
- COA7 (cytochrome c oxidase assembly factor 7)
- PDCD10 (programmed cell death 10)
- DNAJA4 (DnaJ heat shock protein family (Hsp40) member A4)
- ZNF273 (zinc finger protein 273)
- AHCTF1 (AT-hook containing transcription factor 1)
- ANXA6 (annexin A6)
- TAC3 (tachykinin precursor 3)
- TOGARAM1 (TOG array regulator of axonemal microtubules 1)
- SPDL1 (spindle apparatus coiled-coil protein 1)
- ZNF331 (zinc finger protein 331)
- IRF2BP1 (interferon regulatory factor 2 binding protein 1)
- MEST (mesoderm specific transcript)
- PADI1 (peptidyl arginine deiminase 1)
- TM9SF3 (transmembrane 9 superfamily member 3)
- FIP1L1 (factor interacting with PAPOLA and CPSF1)
- CD2AP (CD2 associated protein)
- ANKZF1 (ankyrin repeat and zinc finger peptidyl tRNA hydrolase 1)
- NUCB2 (nucleobindin 2)
- ITFG1 (integrin alpha FG-GAP repeat containing 1)
- SIRT1 (sirtuin 1)
- DNAJC7 (DnaJ heat shock protein family (Hsp40) member C7)
- C8orf33 (chromosome 8 open reading frame 33)
- CDK7 (cyclin dependent kinase 7)
- BCOR (BCL6 corepressor)
- GMCL1 (germ cell-less 1, spermatogenesis associated)
- MAPKAP1 (MAPK associated protein 1)
- IKZF5 (IKAROS family zinc finger 5)
- MCM9 (minichromosome maintenance 9 homologous recombination repair factor)
- PSAT1 (phosphoserine aminotransferase 1)
- PIK3C2B (phosphatidylinositol-4-phosphate 3-kinase catalytic subunit type 2 beta)
- SNX10 (sorting nexin 10)
- DNAJC3 (DnaJ heat shock protein family (Hsp40) member C3)
- PSMD10 (proteasome 26S subunit, non-ATPase 10)
- OSGEPL1 (O-sialoglycoprotein endopeptidase like 1)
- CPOX (coproporphyrinogen oxidase)
- RESF1 (retroelement silencing factor 1)
- PAQR3 (progestin and adipoQ receptor family member 3)
- PPIF (peptidylprolyl isomerase F)
- IGFLR1 (IGF like family receptor 1)
- CEP85 (centrosomal protein 85)
- PSMC3 (proteasome 26S subunit, ATPase 3)
- UCHL5 (ubiquitin C-terminal hydrolase L5)
- NCAPH (non-SMC condensin I complex subunit H)
- MITF (melanocyte inducing transcription factor)
- MYNN (myoneurin)
- ENPP2 (ectonucleotide pyrophosphatase/phosphodiesterase 2)
- COMMD8 (COMM domain containing 8)
- PCMTD2 (protein-L-isoaspartate (D-aspartate) O-methyltransferase domain containing 2)
- MFHAS1 (multifunctional ROCO family signaling regulator 1)
- DENND4A (DENN domain containing 4A)
- TSPYL1 (TSPY like 1)
- GDE1 (glycerophosphodiester phosphodiesterase 1)
- NHP2 (NHP2 ribonucleoprotein)
- DYNC1LI1 (dynein cytoplasmic 1 light intermediate chain 1)
- ATXN2 (ataxin 2)
- MAT2B (methionine adenosyltransferase 2 non-catalytic beta subunit)
- SLC25A40 (solute carrier family 25 member 40)
- ZW10 (zw10 kinetochore protein)
- MAD2L1BP (MAD2L1 binding protein)
- PARL (presenilin associated rhomboid like)
- PCOLCE2 (procollagen C-endopeptidase enhancer 2)
- CASP8AP2 (caspase 8 associated protein 2)
- CLTCL1 (clathrin heavy chain like 1)
- CCL2 (C-C motif chemokine ligand 2)
- CHST4 (carbohydrate sulfotransferase 4)
- NEDD8 (NEDD8 ubiquitin like modifier)
- SERPINB10 (serpin family B member 10)
- USP5 (ubiquitin specific peptidase 5)
- FAM222B (family with sequence similarity 222 member B)
- ARMCX5 (armadillo repeat containing X-linked 5)
- ASAP1-IT1 (ASAP1 intronic transcript 1)
- WDR82 (WD repeat domain 82)
- PSMC2 (proteasome 26S subunit, ATPase 2)
- FBXO5 (F-box protein 5)
- TRMT13 (tRNA methyltransferase 13)
- RSF1 (remodeling and spacing factor 1)
- MCRS1 (microspherule protein 1)
- AZI2 (5-azacytidine induced 2)
- PRKCD (protein kinase C delta)
- PSMC6 (proteasome 26S subunit, ATPase 6)
- GCNT1 (glucosaminyl (N-acetyl) transferase 1)
- RPS6KC1 (ribosomal protein S6 kinase C1)
- TMEM160 (transmembrane protein 160)
- KCNS1 (potassium voltage-gated channel modifier subfamily S member 1)
- CDC37 (cell division cycle 37, HSP90 cochaperone)
- PELI2 (pellino E3 ubiquitin protein ligase family member 2)
- GSTCD (glutathione S-transferase C-terminal domain containing)
